SA-1925610
Homo sapiens, Enrichr library LINCS L1000 Chem Pert Consensus Sigs

Set type: genes differentially expressed after treatment with a drug or compound
Resource: https://maayanlab.cloud/sigcom-lincs/#/Download

Up-regulated or higher (247):
ABCC4, ABLIM1, ACAA1, ACO1, ACSL1, ADAM28, ADGRG6, ADIRF, AEBP1, ALDH1A1, ALPL, ASCL1, AUTS2, AZGP1, BACH2, BANK1, BLNK, BTG1, C1S, CA2, CALB2, CALML3, CALML5, CCL19, CCN1,
CCR7, CD164, CD19, CD248, CD52, CD59, CD79A, CD79B, CDC25B, CDH3, CDK14, CEACAM6, CEMIP, CERS2, CFH, CHN1, CKS2, CLCA2, CNN3, COL11A1, COL15A1, COL3A1, COL5A2, COMP, COX7B,
CPA3, CPB2, CR2, CSAD, CSRP2, CST6, CSTA, CTSK, CXCL12, CYB5A, CYB5R2, CYP1B1, DCN, DCTD, DSC3, DSG3, DTX4, DUT, ECD, ECHDC2, ECM1, EEIG1, EGFL6, EHD3, EML4,
EMP1, ENPP2, EPHA3, ESRP1, F5, FABP7, FAP, FCMR, FGB, FGG, FXYD3, GALNT3, GAS1, GM2A, GNG11, GRB7, GREM1, GSTA1, HBB, HLA-DOB, HOPX, HOXA5, HOXC6, HPGD, HSD17B2,
HSPA2, ICA1, IFI6, IFIT1, IGF1, IGFBP4, IL11RA, IL16, IRF6, IRF7, ISG20, KCNJ15, KCNS3, KRCC1, KRT13, KRT15, KRT5, KRT6A, LAMP3, LBP, LGMN, LRRC15, LSM5, LUM, LY6D,
MAP7, MFAP2, MFAP3L, MGST3, MME, MMP1, MMP13, MMP2, MMP3, MOCOS, MPC2, MREG, MS4A1, MSMB, MSMO1, MT1M, MTCL1, MYO1B, MYO6, NDFIP1, NDUFB6, NEBL, NEFH, NFATC3, NLRP2,
NPIPB3, PAX5, PCNA, PCOLCE, PGAM1, PLA2G7, PPBP, PPFIBP2, PRAME, PRKD3, PRODH, PRSS12, PSG5, PTER, PTGDS, PTPN13, QPCT, RAB13, RAB38, RAC2, RARRES2, REL, RGS13, RHOH, RPA3,
RPS26, S100A14, S100A7, S100A8, SCGB1D2, SCRG1, SDHAF3, SDS, SELENOP, SEPHS1, SERPINA3, SERPINB3, SERPINB4, SERPINB5, SERPINF1, SFRP4, SGK1, SKAP1, SKAP2, SLC1A1, SLC27A2, SLIT3, SMARCD2, SPARC, SPIB,
SPINK1, SPINK2, SPINT2, STEAP1, STK26, STK39, STX7, SWAP70, TBL1XR1, TBX3, TCL1A, TCN1, TDO2, TF, TFF3, TGFBR3, TGIF1, THBS2, THBS4, TM4SF4, TMEM123, TMEM134, TMEM204, TMEM45A, TMT1A,
TNC, TNFAIP6, TP63, TPD52L1, TPSAB1, TPSB2, TPST2, TRIB2, TSPAN1, TSPAN13, TSPYL5, TWIST1, TXNDC9, TYRP1, UBE2G2, VPREB3, WASHC4, ZMAT3, ZNF395, ZNF551, ZNF552, ZNF586

Down-regulated or lower (249):
TRIM37, TCEAL2, GOLT1B, PPP2R2B, CXCL3, SRGN, PTGER4, GPRC5A, NID1, PIK3CB, CTSC, PARP2, PLAT, GPX3, PTBP2, FCGR2B, DCHS1, DACH1, VEZF1, CLEC10A, PFN2, AOC1, CD86, CXCL9, COL4A6,
RTN1, PTP4A1, TAPBP, PCK1, IGFBP5, PTDSS1, MINK1, LCP2, LCN2, TMSB15A, RBM42, QPRT, EBAG9, CNR1, SERPINA1, SOBP, ZG16, REEP1, CP, TIMP4, TPPP3, SLA, PDLIM4, NAAA, ICAM1,
VSIG4, FRMD4B, AMPD1, SST, SAMHD1, LDOC1, CX3CL1, CHN2, NID2, TJP2, CSRP1, SMAD3, TSPAN7, U2SURP, DCX, SCO2, NBEA, IL10RA, FGL2, ACD, ATP9A, MYT1L, CHL1, DGKZ, CBR3,
ABCG2, MSLN, TGFB1, SIDT2, CD93, OTUD4, PPT1, PDE2A, ADA2, HRH1, HNRNPH1, UCP2, GFOD1, MAOB, AIF1, LYPD1, STAB1, C1QB, MPPED2, LAP3, ADAMDEC1, C1QA, TMEM35A, TEK, KLHL23,
GSDME, GRIA2, KCTD5, DYSF, ITGAM, C2, PLA2G15, GPM6A, RPS4Y1, FABP1, GAP43, KIT, NAA15, RIPK2, KCNQ1, BASP1, SORBS1, AREG, TNFAIP2, STC1, TIMM22, PLN, TP53BP1, EIF1AY, HMOX1,
MS4A4A, ACTC1, SLC22A4, RASSF4, RAP1GAP2, MS4A6A, SEC13, PTGER2, IL15, CLIC2, HIRA, PUF60, CD4, SLC35F2, ATP2B1, CXCL10, GNAQ, AMIGO2, KRAS, MDK, PODXL, GOLIM4, INAVA, LRRC17, EML1,
GASK1B, FCGR2A, GYG1, TLR4, FOSB, IL2RG, KDM5D, UFM1, CD200, TNFRSF21, IFRD1, CAP2, PTPRO, CHST15, ZFPM2, NPR1, FAIM, ASAP2, NCAM1, BMP2, SMC3, FOXF1, RAP2B, PPP2R5E, PNMA2,
BRD2, PRKAR2B, ID1, PDE4A, PDLIM3, SULT1A1, BRD4, ALOX5AP, SCG5, FBXL12, P2RY13, CSNK2B, GIMAP6, ZNF91, DNAJC6, SYNM, CSF1R, PLCB1, GCLC, FCGBP, PDGFC, TMOD1, FCER1G, EFHD2, ABCG1,
C3AR1, C3, SCRN1, ADORA3, REG1A, GTF2IRD1, GNAS, PLBD1, MAFB, BLVRB, CERK, NES, CEP70, CDA, LGALS3BP, PEG3, RBPJ, PDE4D, ATP2A2, FCGR2C, MUC16, ABCC3, CD14, KCNMB1, SYNE2,
ACSL3, MAP1B, PSMD12, CD163, TM4SF1, MLF1, CAND2, OTULINL, IFI30, LST1, CDH6, EMC3, RNF167, ADCY9, SULT1A2, CFB, VEGFA, CX3CR1, ARL8B, OLFML2A, NRCAM, CXCL11, LDLRAD4, CLIC5
